# LJP006 MDAMB231 24H-THZ-2-98-01-10

Organism: Homo sapiens
Source: Enrichr library LINCS L1000 Chem Pert
Set type: genes differentially expressed after treatment with a drug or compound
Resource: https://clue.io/

Up-regulated or higher (19):
- AKR1B10 (aldo-keto reductase family 1 member B10)
- ANXA9 (annexin A9)
- ATF4 (activating transcription factor 4)
- ATP1A1 (ATPase Na+/K+ transporting subunit alpha 1)
- BHLHE40 (basic helix-loop-helix family member e40)
- CNOT4 (CCR4-NOT transcription complex subunit 4)
- CXCL1 (C-X-C motif chemokine ligand 1)
- CXCL8 (C-X-C motif chemokine ligand 8)
- DDIT4 (DNA damage inducible transcript 4)
- HOXA5 (homeobox A5)
- PCDH9 (protocadherin 9)
- PDZK1IP1 (PDZK1 interacting protein 1)
- PPP1R3C (protein phosphatase 1 regulatory subunit 3C)
- RRAGD (Ras related GTP binding D)
- SCG2 (secretogranin II)
- SKAP2 (src kinase associated phosphoprotein 2)
- SOX4 (SRY-box transcription factor 4)
- SOX9 (SRY-box transcription factor 9)
- TARS1 (threonyl-tRNA synthetase 1)

Down-regulated or lower (41):
- AMIGO2 (adhesion molecule with Ig like domain 2)
- BNIP3L (BCL2 interacting protein 3 like)
- CLCA1 (chloride channel accessory 1)
- CXCL10 (C-X-C motif chemokine ligand 10)
- DKK3 (dickkopf Wnt signaling pathway inhibitor 3)
- FBN2 (fibrillin 2)
- FBXO21 (F-box protein 21)
- FHL1 (four and a half LIM domains 1)
- FOXO4 (forkhead box O4)
- FSTL1 (follistatin like 1)
- FZD2 (frizzled class receptor 2)
- GABARAPL1 (GABA type A receptor associated protein like 1)
- GADD45B (growth arrest and DNA damage inducible beta)
- GGH (gamma-glutamyl hydrolase)
- GZMK (granzyme K)
- HMG20B (high mobility group 20B)
- HOXA10 (homeobox A10)
- ID4 (inhibitor of DNA binding 4)
- IFI16 (interferon gamma inducible protein 16)
- IGF1R (insulin like growth factor 1 receptor)
- JAM3 (junctional adhesion molecule 3)
- JCHAIN (joining chain of multimeric IgA and IgM)
- MT1F (metallothionein 1F)
- MT1X (metallothionein 1X)
- MYLK (myosin light chain kinase)
- N4BP2L1 (NEDD4 binding protein 2 like 1)
- PAWR (pro-apoptotic WT1 regulator)
- PLEKHA5 (pleckstrin homology domain containing A5)
- PNMA2 (PNMA family member 2)
- SCGB2A1 (secretoglobin family 2A member 1)
- SERPINE1 (serpin family E member 1)
- SOX11 (SRY-box transcription factor 11)
- SPARC (secreted protein acidic and cysteine rich)
- SPOCK1 (SPARC (osteonectin), cwcv and kazal like domains proteoglycan 1)
- SRI (sorcin)
- TCF4 (transcription factor 4)
- TIMP3 (TIMP metallopeptidase inhibitor 3)
- TMEM50A (transmembrane protein 50A)
- TP53 (tumor protein p53)
- TRIM22 (tripartite motif containing 22)
- UCHL1 (ubiquitin C-terminal hydrolase L1)
